# Bimatoprost_NCI-H23

Organism: Homo sapiens
Source: Harmonizome dataset Tahoe Therapeutics Tahoe 100M Perturbation Atlas
Set type: drug perturbation
Association: gene-drug perturbation associations by differential expression of gene following drug perturbation
Measurement: gene expression by RNA-seq

Bimatoprost perturbation in NCI-H23 cell line (Tahoe Therapeutics)

Increased expression (100):
- AKAP12 (A-kinase anchoring protein 12)
- MCL1 (MCL1 apoptosis regulator, BCL2 family member)
- HSP90AB1 (heat shock protein 90 alpha family class B member 1)
- ITPR2 (inositol 1,4,5-trisphosphate receptor type 2)
- ELL2 (elongation factor for RNA polymerase II 2)
- MYH9 (myosin heavy chain 9)
- GBE1 (1,4-alpha-glucan branching enzyme 1)
- ERRFI1 (ERBB receptor feedback inhibitor 1)
- ZSWIM6 (zinc finger SWIM-type containing 6)
- INTS6 (integrator complex subunit 6)
- PDLIM5 (PDZ and LIM domain 5)
- SYNE2 (spectrin repeat containing nuclear envelope protein 2)
- HOMER1 (homer scaffold protein 1)
- DST (dystonin)
- HIVEP2 (HIVEP zinc finger 2)
- DNAJC5 (DnaJ heat shock protein family (Hsp40) member C5)
- DNAJA1 (DnaJ heat shock protein family (Hsp40) member A1)
- AEBP2 (AE binding protein 2)
- MDGA2 (MAM domain containing glycosylphosphatidylinositol anchor 2)
- YBX3 (Y-box binding protein 3)
- VCL (vinculin)
- MSN (moesin)
- EEF1A1 (eukaryotic translation elongation factor 1 alpha 1)
- HERC4 (HECT and RLD domain containing E3 ubiquitin protein ligase 4)
- PRELID2 (PRELI domain containing 2)
- YAP1 (Yes1 associated transcriptional regulator)
- DSPP (dentin sialophosphoprotein)
- C6orf62 (chromosome 6 open reading frame 62)
- SNAP25 (synaptosome associated protein 25)
- FNDC3B (fibronectin type III domain containing 3B)
- ATP1B3 (ATPase Na+/K+ transporting subunit beta 3)
- SET (SET nuclear proto-oncogene)
- KTN1 (kinectin 1)
- PTPRN2 (protein tyrosine phosphatase receptor type N2)
- SFPQ (splicing factor proline and glutamine rich)
- NR4A3 (nuclear receptor subfamily 4 group A member 3)
- POTEF (POTE ankyrin domain family member F)
- RIMS2 (regulating synaptic membrane exocytosis 2)
- MACF1 (microtubule actin crosslinking factor 1)
- FERMT2 (FERM domain containing kindlin 2)
- EIF4G2 (eukaryotic translation initiation factor 4 gamma 2)
- CALD1 (caldesmon 1)
- BNIP3L (BCL2 interacting protein 3 like)
- KCNMA1 (potassium calcium-activated channel subfamily M alpha 1)
- PDE4D (phosphodiesterase 4D)
- GDI2 (GDP dissociation inhibitor 2)
- CPNE1 (copine 1)
- ASPH (aspartate beta-hydroxylase)
- ARIH1 (ariadne RBR E3 ubiquitin protein ligase 1)
- ATXN1 (ataxin 1)
- WWOX (WW domain containing oxidoreductase)
- KPNA4 (karyopherin subunit alpha 4)
- NEK10 (NIMA related kinase 10)
- LRBA (LPS responsive beige-like anchor protein)
- HNRNPA1 (heterogeneous nuclear ribonucleoprotein A1)
- CNOT1 (CCR4-NOT transcription complex subunit 1)
- BIRC3 (baculoviral IAP repeat containing 3)
- ZNFX1 (zinc finger NFX1-type containing 1)
- CALR (calreticulin)
- TPM3 (tropomyosin 3)
- PLOD2 (procollagen-lysine,2-oxoglutarate 5-dioxygenase 2)
- GRAMD1B (GRAM domain containing 1B)
- SND1 (staphylococcal nuclease and tudor domain containing 1)
- DNAJB6 (DnaJ heat shock protein family (Hsp40) member B6)
- HNRNPA2B1 (heterogeneous nuclear ribonucleoprotein A2/B1)
- PPFIBP1 (PPFIB scaffold protein 1)
- RABGAP1L (RAB GTPase activating protein 1 like)
- HSP90AA1 (heat shock protein 90 alpha family class A member 1)
- TRIM59 (tripartite motif containing 59)
- MYL6 (myosin light chain 6)
- RRM2 (ribonucleotide reductase regulatory subunit M2)
- FOS (Fos proto-oncogene, AP-1 transcription factor subunit)
- DSCAM (DS cell adhesion molecule)
- USP9X (ubiquitin specific peptidase 9 X-linked)
- BRD2 (bromodomain containing 2)
- DOCK5 (dedicator of cytokinesis 5)
- ZCCHC7 (zinc finger CCHC-type containing 7)
- RCOR1 (REST corepressor 1)
- CERS2 (ceramide synthase 2)
- CTNNA1 (catenin alpha 1)
- WNT2B (Wnt family member 2B)
- KRT18 (keratin 18)
- PRH1 (proline rich protein HaeIII subfamily 1)
- CANX (calnexin)
- B2M (beta-2-microglobulin)
- CUX1 (cut like homeobox 1)
- EIF4G3 (eukaryotic translation initiation factor 4 gamma 3)
- SETX (senataxin)
- FNIP1 (folliculin interacting protein 1)
- EIF2AK2 (eukaryotic translation initiation factor 2 alpha kinase 2)
- R3HDM2 (R3H domain containing 2)
- STYK1 (STY kinase 1)
- HUWE1 (HECT, UBA and WWE domain containing E3 ubiquitin protein ligase 1)
- DUSP16 (dual specificity phosphatase 16)
- RPL3 (ribosomal protein L3)
- ESYT2 (extended synaptotagmin 2)
- EEF1D (eukaryotic translation elongation factor 1 delta)
- MACROD2 (mono-ADP ribosylhydrolase 2)
- EIF5 (eukaryotic translation initiation factor 5)
- CEP128 (centrosomal protein 128)

Decreased expression (100):
GAPDH TXNRD1 TMSB10 TRIO EML4 POLR2A TFPI2 KDM3A ZFR RTN4 HSPA5 RPL35A XPO1 RSF1 ANKRD12 TAS2R14 ATP5F1B RICTOR KPNB1 CAPZA1 SRGAP1 CAVIN1 ZNF292 TLK1 OSMR
TMEM165 PTPRF SENP6 WSB1 IGF2 MYL12B SLC25A36 ANKRD28 ZBTB20 NUFIP2 BBX NCOR1 GNAS SINHCAF IGF2BP1 CSDE1 EPN2 EGR1 PHF21A SEPTIN7 STAT1 RPL37 CCND2 PPP2R5E PHIP
NF1 ARPC2 NCOA7 KMT2A UBE2H GATAD2B RAD51B MYL12A RBPJ LATS2 IGF1R MARCHF4 MAP3K2 SMC4 SCD BIRC6 PTPN12 BRWD1 ITGB1 ZMYM2 IGF2BP3 CCDC91 ZMYND8 UBE2K SCAF11
LMAN1 RPLP1 BRWD3 TNPO3 NEMF TFDP2 RPL34 RPS8 RPL26 RPS21 RBM39 HMGA1 RPL12 SRSF11 VDAC1 RNF169 R3HDM1 PRKRIP1 LDHB H1-0 ATXN2 IMMT FTL SMCHD1 NUP153
